Organism: Homo sapiens
Source: Enrichr library LINCS L1000 Chem Pert
Set type: genes differentially expressed after treatment with a drug or compound
Resource: https://clue.io/

Up-regulated or higher (40):
ACO2 ASAH1 ATG9A ATP2B1 BRCA2 C5 CD40 CMPK1 COPS7A CYP2W1 DAPK1 DYNC1LI2 ECD EDA EID1 EMILIN1 ERLIN1 FBXL12 HOXB9 IL22RA1 IL6ST LILRB3 MAP2K2 MEIS3P1 MTMR7
MVP NBR1 NCR3 NPEPL1 PKLR PPFIBP2 RBM15B REEP4 RPA1 RREB1 SLC27A3 SMYD3 TCF12 WNT7A WSB2

Down-regulated or lower (47):
ABCA5, ABCA6, ADAM22, ADAM23, AIMP2, ALX3, ANKRA2, APOE, APOOL, ASAP3, ASGR1, ATG4B, ATN1, ATP2B4, ATP6V0C, C2, CCDC144A, CDH10, CLEC7A, CLN8, DDR1, DTNA, EGFR, EIF5A, ENOPH1,
FAM149A, FSD1, GAPDH, GRM7, HAVCR1, IGHM, IKBKB, IKBKE, ITIH4, KIF14, LAMP5, NOP14-AS1, NPRL3, NRG1, PRAF2, RAB11FIP2, SMC4, SOS2, SYTL2, TLCD3A, TSPAN4, TUBB6

Set: CPC002 HA1E 6H-pd 198306-10.0
